Gene set: Clorsulon
Species: Homo sapiens
Database: Enrichr library LINCS L1000 Chem Pert Consensus Sigs
Set type: genes differentially expressed after treatment with a drug or compound
Resource: https://maayanlab.cloud/sigcom-lincs/#/Download

Up-regulated or higher (242):
NAXD, GSE1, SLC19A2, CR2, CXCL3, GALNT1, HEBP2, MIOS, ARL4C, STAM, WDR26, PEG10, CABYR, ARHGAP32, NCK1, TNC, TAF5, SCD, GREM1, UBR5, PALLD, ECHS1, MAGEA6, DIP2C, PDLIM4,
SH3BP4, LCN2, PAPSS1, TFF3, ZCCHC2, SPOCK1, USP9Y, KCNMB1, AKR1C2, MBD2, B4GALT6, RCHY1, CD3D, KDM5D, RHOG, LCK, PLAC8, ZMYM2, COTL1, RHOB, PIEZO1, GPATCH2, S100B, REPIN1, MAB21L2,
TLK2, REG3A, TM4SF1, DSC2, SPRY2, PRAME, SPRR2B, AGPAT5, MMD, IGFBP5, FABP5, SMS, TGFA, TTLL12, ZDHHC6, PITPNC1, CXCL8, RGS3, TBC1D8, PPP3R1, APOD, TSPYL5, RRP8, SYNGR2, NAV3,
THAP11, MIPEP, DDAH1, GMPS, NUSAP1, DNAJC10, SCRN1, UBQLN2, RRM1, HGH1, ASB13, ICAM1, IFRD2, CHI3L2, SATB2, CHODL, TNFRSF11B, DAZAP1, TBC1D9, TOX3, C1S, HDAC4, PLXNA1, CDK6, LGR5,
SWAP70, CADM1, TRIB2, MYCN, TRAF5, TUBB2A, PTGS2, DEGS1, CCL2, HOXC10, BIRC3, ABLIM1, KLK3, JUND, DDX3Y, IL1R2, EIF2AK1, ERBB4, EGR1, NEDD9, HMG20B, VPS28, TSPAN8, LPAR6, ADM,
CTSH, MYO1B, RAD23B, RRS1, ETFB, ZMAT3, RGS10, RRM2, ZW10, CXCL1, HIP1, ABCB6, DNAJC9, PRC1, IL1B, NRCAM, MARCKSL1, GGCT, MMP12, SLC12A2, ENOPH1, EIF1AY, IL1R1, PI3, RPS4Y1,
CDKN2A, SF3A2, PPM1G, CXCL5, ROBO1, FOSB, MICALL2, CHKA, PSPC1, TBC1D4, HOXC6, HSPE1, GINS2, KYNU, CD74, NAV2, CHN2, CCL20, CLIP3, PID1, RHOBTB1, OLFM4, AKR7A2, CNN1, ZNF586,
STEAP1, SVIL, CORO1A, STX1A, CHPT1, BID, SYNM, TP53I3, PSMG1, SQLE, SLCO3A1, CDK5R1, HIRA, TMED3, LTF, ESPL1, ARMC9, TRAPPC8, CCP110, TRPV2, ANK2, POLR2H, MMP9, TMEM131L, S100A7,
LTB, CXCL2, PRP4K, TUBB4B, CHGA, SOBP, ODAM, MGP, ITSN2, FBXO21, HS2ST1, IARS2, IL1RN, HDAC9, MMP3, SYNJ2, BEX1, EMP1, SLC5A6, OSBPL1A, CRYBG1, ALDH3A2, CEMIP, DFFB, IDH2,
CEMIP2, BCL2A1, SORBS2, ABL1, SLC12A7, PPP2R1B, GMDS, GPNMB, MAGEA3, KIT, HEBP1, SLC39A6, HACD2, ME2, BIK, C1QBP, IPO13

Down-regulated or lower (249):
PLS3, MT1X, EDNRA, COL5A2, UGT2B28, ANXA4, PDZK1, GNG11, STXBP1, AQP1, CYBB, SPARC, PUDP, MT1G, HSD11B1, MNAT1, ACAT2, IFIT2, MICAL2, CBS, OGN, TCF4, SV2C, TXNIP, HAMP,
TSPAN5, PCK1, IFIT3, CASK, TNNT1, AK4, PCK2, CEBPA, UCHL1, TOMM34, TNFSF10, PHACTR2, CALU, TWIST1, CFH, BAALC, ADD3, KRT19, PRNP, PON3, RGS4, CPS1, ABCG1, ZBTB20, CLIC3,
HOMER1, CAPN2, CLDND1, IFI27, NPY1R, FCGBP, CKB, DLK1, SFTPB, MSX1, MAPRE1, TAGLN2, SELENOP, CCND2, LRRC17, GABARAPL1, GPX3, MT1E, KRT7, KLF5, RAC2, MN1, CYP4B1, PCSK6, LAMB1,
TMSB15A, DNAJA3, NMRK1, FAXDC2, SYNGR3, FGG, HOPX, SDC4, NDNF, FGFR3, PQBP1, PLAT, SNAI2, SH3BGR, BET1, HAL, PCP4, TNFRSF10B, SRGN, GANAB, PRKCZ, TSPAN13, ALAS2, PLTP, TFPI,
GPX1, MXRA7, KLHDC2, REEP1, CPOX, CXCL14, SLC2A5, UQCRQ, DSE, RABAC1, ENTPD4, MFAP2, OXTR, EMX2, SLPI, MECOM, NNMT, FABP3, FOLR1, RIN2, HGF, GSTA1, LTBP3, RGS5, PLAGL1,
LDB2, MT1M, AP3S1, RHOC, ENTPD3, AQP3, CA2, SSR4, PPP2R5E, ACTR10, CFB, DAPK1, SUB1, MET, COL4A6, LDOC1, SLC12A8, NKG7, RBP4, VEGFA, MALL, NEFH, MT1HL1, TRIP6, BICC1,
IKZF1, SCGB2A2, TRAPPC6A, GNAS, FSTL1, MT1H, FXYD5, COL4A5, ECI1, BLVRB, PDE10A, ACSM3, SFTPA2, KANK2, LY6E, XPNPEP1, FEZ1, MYOF, KRT18, DFFA, CAV1, SLC2A1, ABCG2, GNA11, TIMM9,
FGB, MSR1, TFPI2, OLR1, VSIG4, PLP2, FN1, CAPG, SERPINA1, GNG12, HECA, IGF1, RUVBL1, DTX4, KCNJ16, RIDA, ADGRG6, ID1, UXT, PDGFRA, BASP1, BLNK, CRBN, IFI16, CDC25B,
ISLR, CSRP1, NOL3, MT1F, ADH1B, MYLIP, ID4, GJA1, PBX1, CCDC91, FGA, F13A1, RBPMS, STXBP2, ITGA6, ADIRF, MS4A4A, VAMP8, FUT8, HSPA13, LEPROT, HEXB, SCGB1D2, MSLN, NRGN,
CDC14B, ZFPM2, GLIPR1, RAB13, TENT5A, IFITM1, RCAN2, FCN3, SMC1A, SERPINH1, EML3, IGFBP1, PNMA2, TMEM45A, CLU, COMMD10, LOX, ADGRG2, PODXL, MT2A, IRF9, APOBEC3G, IFI44L, F3
